Set: MG-262-7063
Species: Homo sapiens
Database: Harmonizome dataset CMAP Signatures of Differentially Expressed Genes for Small Molecules
Set type: small molecule perturbation
Association: gene-small molecule associations by differential expression of gene following small molecule perturbation
Measurement: gene expression by microarray

Increased expression (99):
ABHD3 ABHD4 AEN AKR1C1 ANKRD11 ASNS ATF3 BIN1 BMP7 BRF2 CAMK2G CARS1 CCNT2 CDKN1A CHAC1 CREM CRY2 CSRP2 DDIT3 DDIT4 DNAJB1 DNAJB4 DUSP1 EGR1 ETS2
ETV5 FAS FERMT2 FHL1 FLOT1 FOSL1 FOXO1 FSCN1 GABARAPL1 GADD45A GOSR2 GRB10 HBEGF HMOX1 HRK HSPA4L HSPA6 HSPH1 ID3 IL15RA INHBE JUN LARP6 LINC00260 LPIN1
MAFF MAP1B MDM2 MICOS10P1 MMP19 N4BP2L2 NFAT5 NFIL3 NIBAN1 NUPR1 OSGIN1 P4HA2 PDLIM5 PGF PLK3 PMAIP1 PPP1R15A PPP4R3A PSMD9 PVT1 REEP1 RGS2 RND1 S100P SCD
SERPINH1 SH3BGR SLC12A7 SLC1A4 SLC38A7 SLC4A7 SLC5A3 SLC7A1 SLC7A11 SLC8B1 SNAI2 SPG21 SPSB1 STYK1 TAF15 TES TNFRSF10B TNFSF9 TSPYL2 UBB VEGFA WDR33 ZFP69B ZNF473

Decreased expression (99):
MUL1 GJA1 LINC00115 ERCC6L NR2F6 CXCL12 ZBED8 ENTPD7 SPINK4 BRINP3 SLC61A1 MANEA POLR2L DKK1 CD302 PP14571 E2F8 GTF2H5 RTL8A NDUFB3 MAGOHB DRC8 CENPB NRGN AMD1
PARD6A SEMA4C CACNG4 ZMYM3 EGR3 H2BC12 H2BC5 OPN3 STARD13 H2BC6 BACE1 GPR19 SULF1 H2AC6 NPY1R C1GALT1C1 WEE1 RTL8C CD9 SLC35A5 H2BC7 ZNF606 ETAA1 MAN1A1 XYLT2
NME5 HGSNAT HMGB3 CCNE2 FBXO5 H1-10 EMC9 TMEM120B MXD3 FADS2 COA3 H2AC11 ZNF324 ACKR3 CTDSP1 AGR2 H3C10 H2BC10 FAM111A PCNA P3H4 TMEM187 C9orf40 FEN1 SLC6A14
EFNA1 H2BC9 H1-2 CAMTA2 ARID5B CA2 FOXD1 HOXC6 LOC730101 RECQL4 WDR25 LYSET IRX5 HMGB2 CITED2 EMP2 LRFN4 PEX11B PSRC1 GALE FBXL15 TPBG H2BC12L ACYP1
